# LJP008 HEPG2 24H-(+)-JQ1-3.33

Organism: Homo sapiens
Source: Enrichr library LINCS L1000 Chem Pert
Set type: genes differentially expressed after treatment with a drug or compound
Resource: https://clue.io/

Up-regulated or higher (58):
ADD3, AKR7A2, AMIGO2, ARG2, ARPC4, BIK, BTG1, C6orf62, CALM1, CCDC92, CCN2, CD44, CIRBP, CRISPLD2, CSRP2, CYP1B1, DUSP10, DUSP6, ETV1, FABP4, FEZ1, FEZ2, GALC, H2AC11, ID1,
ID2, IFI27, IMPDH2, KLF2, LDHB, LGMN, MT1X, MXRA7, NDN, NMT2, NR4A2, NRG1, OAT, PECR, PEG3, PRKAR2B, PROM1, PTCH1, RHOV, SCPEP1, SLC2A3, SQSTM1, STAT1, TIMM17B, TMEM50B,
TOX, TPP1, TUBA1A, VGLL4, YPEL5, ZBTB35, ZFP36L2, ZSCAN18

Down-regulated or lower (52):
AEBP1, ALOX5, APOBEC3B, AQP1, ATP11B, BDH1, CCL20, CD1E, CD200, CD99, CEACAM5, CEACAM6, CRYZ, CTSS, DHRS3, ECPAS, EMP3, EREG, FGR, FXYD5, GUCY1B1, HBB, HLA-DRA, HLA-DRB1, HSD17B6,
HSPB1, IFI16, IGFBP2, KDELR2, LEF1, LPAR1, MAL, MAPK13, MRPL19, NRN1, NUCB1, PCOLCE, POLR2I, PRKCH, SERPINA1, SLC27A2, SLC39A6, SLC39A8, SLCO4A1, SOCS2, SORBS3, SORD, SPP1, TBC1D9, TGFBI,
VCAN, ZBED2
